# K562 ROSCOVITINE 100NM 24H

Organism: Homo sapiens
Source: Enrichr library Sciplex Drug Perturbation Signatures 2025
Set type: genes differentially expressed after treatment with a drug or compound
Resource: https://jaspar.elixir.no/

Up-regulated or higher (497):
ABCC1, ABCC4, ACACA, ACBD6, ACTN1, ACYP2, ADAM17, ADAMTS14, AFDN, AFG1L, AGPS, AHNAK, AK1, ALDH1A2, AMFR, ANKRD11, ANKRD13D, AP1S2, AP3D1, APPBP2, ARFIP1, ARHGAP24, ARHGAP35, ARID1A, ARID4B,
ASCC1, ASH1L, ASH2L, ASXL2, ATAD2, ATG10, ATP1B3, ATP6V1E1, ATP9B, ATRX, ATXN2, ATXN2L, ATXN7, BAZ1B, BAZ2A, BCL7A, BICRAL, BMAL2, BRIP1, BRIX1, BTBD7, BTRC, C1GALT1, CADM2, CAMTA1,
CAPZA1, CARS2, CBFA2T2, CBR4, CBX3, CCDC47, CD46, CDC27, CDC42, CDH12, CDK13, CDK17, CDKAL1, CENPF, CENPP, CHAF1A, CHCHD3, CHLSN, CLIC4, CLIP2, CLOCK, CMIP, CNKSR3, CNST, COA1,
COG4, COMT, COX6C, CPEB3, CPED1, CREB1, CSNK1A1, CSNK1D, CTCFL, CYP20A1, DARS1, DCAF1, DCAKD, DDX42, DDX6, DENND1B, DENND4C, DGCR2, DGCR8, DHCR24, DHDDS, DHX34, DHX9, DMGDH, DNAH14,
DNAJC1, DNAJC5, DNAJC9, DNM1L, DOCK8, DPEP2, DPY19L3, DSCAM, DST, DYRK1A, EDEM3, EFTUD2, EGFL7, EIF2AK4, EIF2S3, ELF2, ELOVL5, ELOVL6, ELP2, EP300, EP400, EPB41L2, EPC1, EPHB4, ERBIN,
ERC1, ERLIN2, ESYT2, EXOC1, EXOC2, EXOC4, EXOC6B, EZH2, EZR, FAM133B, FAM13A, FAM3C, FAM76B, FAM89A, FANCI, FAT1, FBH1, FBXL13, FBXL17, FBXL2, FBXO11, FBXO17, FBXW7, FBXW8, FCHSD2,
FDFT1, FDPS, FGF13, FGGY, FNDC3B, FOXK2, FRMD8, FTO, FXR1, GAB2, GABRG3, GALK2, GALNT2, GALNT6, GAN, GATAD2A, GDA, GDNF, GGT7, GINM1, GLB1, GNGT1, GNPTAB, GPATCH8, GPBP1L1,
GPHN, GPHRA, GPR137, GRAP2, GRB10, GRB2, GRIPAP1, GSPT1, GYS1, HADHA, HAT1, HECTD1, HERC4, HIP1, HIVEP1, HMGCR, HNRNPC, HNRNPD, HSDL2, IARS1, IGF2R, IKZF1, INSIG1, INTS10, IPO9,
ITGB1, KAZN, KDELR2, KDM2A, KDM2B, KDM4C, KHDRBS1, KLHL8, KMT2A, KMT2E, LARP1, LARP1B, LATS1, LCOR, LDLR, LIMK2, LMBR1, LMBRD1, LOC112694756, LRCH3, LRRC61, MAGT1, MAML2, MAN2C1, MANBA,
MAP4K3, MAPK1, MARCHF3, MARK3, MECR, MED15, METTL15, MGST3, MICU1, MIER1, MINDY2, MKRN1, MKRN3, MLLT10, MNAT1, MND1, MRPL14, MRTFA, MRTFB, MSMO1, MSR1, MTCH2, MTDH, MTHFR, MTR,
MUSK, MVD, MYADM, MYO1D, NAA15, NBAS, NCALD, NCAPD3, NCOA1, NCOA2, NDUFV3, NEDD4, NEDD4L, NEK7, NETO2, NIBAN1, NIPA1, NIPBL, NKTR, NME7, NR2C2, NRDC, NRF1, NSD2, NSD3,
NSMCE2, NSUN6, NUBPL, NUMA1, NUP133, NUP153, NUP155, NUP62, NUP98, OCIAD1, ODF2, OLA1, OSBPL9, PACS1, PAPOLA, PARN, PCF11, PCGF6, PCNT, PCNX4, PCYOX1, PDE7A, PDSS2, PGAP2, PHF14,
PHF21A, PHKB, PHLPP1, PHTF2, PHYKPL, PI4KA, PIEZO1, PIGU, PIK3CB, PKM, PLCL1, PLIN3, PLK4, PMEPA1, POFUT4, POGZ, POLE, POLK, POLR1A, POLR1B, POLR2A, POLR2D, PPP1R12B, PPP4R1, PPP4R2,
PPP4R3A, PRKCI, PRR11, PSMA5, PTP4A2, PUM1, PXDN, RAB5A, RAB8B, RABL6, RAD21, RALY, RAP1A, RAP1B, RBFOX2, RBM10, RBM15, RBM20, RBM25, RBM39, RBM6, RCOR1, RDX, RFWD3, RGS20,
RHOH, RHOQ, RLF, RNASE3, RNASEH1, RNF10, RNF138, RNF24, RNF38, RNF4, RORA, RPL27, RPL7, RPLP1, RPLP2, RPS11, RPS21, RPS3, RPS3A, RPS9, RSL1D1, RTF1, RYBP, SCD, SDCCAG8,
SEC24B, SEC31A, SEL1L3, SEMA3C, SENP6, SEPTIN9, SESN2, SETX, SFI1, SFTPA2, SHLD2, SKA2, SKAP2, SKI, SLAIN2, SLC1A5, SLC25A16, SLC2A13, SLC35F2, SLC6A4, SLC7A5, SLMAP, SLTM, SMARCC1, SMC3,
SMG1, SMG9, SMYD4, SNRNP70, SNX5, SQLE, SQSTM1, SRBD1, SSBP3, SSH2, ST3GAL2, ST7L, STARD7, STAT5B, STIM1, STK24, STRN, STT3B, STXBP5, SURF4, SUSD1, SUZ12, SYMPK, SZT2, TAC4,
TAF1, TANGO2, TANGO6, TAOK1, TBC1D5, TBCD, TBCE, TCF12, TDRD3, TET3, TFCP2, TFF1, TGFB1, TGFBR3, THRAP3, TIMP1, TLK1, TMEM108, TMEM135, TNFAIP8, TNRC6B, TNRC6C, TPCN1, TRA2A, TRA2B,
TRAF3, TRIM56, TTC28, TTC3, TTLL10, TUT4, TXNDC11, TXNRD1, UBAP1, UBE4A, UBE4B, UBTF, UIMC1, ULK1, UNC13D, URGCP, USO1, USP32, USP34, USP39, USP54, UVRAG, VPS13D, WDPCP, WDR41,
WDR70, XIAP, XPO1, XPO5, XPO6, XRN1, YARS1, YES1, YME1L1, ZC3HAV1, ZCCHC7, ZDHHC14, ZEB2, ZNF217, ZNF251, ZNF292, ZNF367, ZNF644, ZNF652, ZNF706, ZNF800, ZNRF1

Down-regulated or lower (499):
ABCC5, ABL1, ABL2, ACIN1, ACO2, ACSL3, ACSL4, ACTR2, ADGRB3, ADGRV1, ADIPOR2, ADNP, AFG2A, AGAP1, AGL, AIG1, AKAP8L, AKAP9, ANAPC10, ANAPC5, ANK1, ANO10, ANP32B, ANTXR2, AP3B1,
APTX, ARHGAP17, ARHGAP18, ARHGAP21, ARHGAP42, ARHGAP6, ARID1B, ARID3B, ARL15, ASPM, ATF6, ATL2, ATP2A2, ATP2A3, ATP5F1E, ATP6V0A1, ATP6V1A, AVL9, BCL2L1, BCR, BLTP2, BLVRB, BMP2K, BRAF, BRCA1,
BSG, BZW2, CACUL1, CALN1, CAMSAP2, CANX, CAPN1, CAPZB, CARD8, CASS4, CAVIN1, CBFA2T3, CCAR1, CCDC12, CCDC57, CCDC88A, CCDC91, CCNI, CCNY, CCT6A, CD164, CD2AP, CDC37, CDC42BPA, CEP295,
CEP85L, CERS6, CFDP1, CHST11, CHSY1, CLASP2, CLIC1, CLIP1, CMTM4, CNN2, CNNM2, COA7, COG5, COPS2, COQ8A, COX7C, CPSF2, CR1L, CREB3L2, CRK, CRPPA, CS, CSE1L, CSMD1, CTBP2,
CTDSPL2, CTSD, CXXC5, DBN1, DCHS2, DCP2, DDX17, DDX50, DDX54, DIAPH1, DIAPH3, DIP2B, DLGAP3, DMD, DMXL2, DNM2, DSG2, DYNC1H1, DYNC1LI2, DYNC2I1, EEA1, EEF1D, EEF2, EEFSEC, EGLN1,
EIF3I, EIF3K, EIF4G2, EML4, ENOX2, ENPP3, ENTR1, EPB41, ERI3, ESRRB, FAF1, FAF2, FAM168A, FAM171A1, FAM241A, FANCM, FBXO28, FBXO9, FGD6, FLNA, FLNC, FLOT2, FLVCR1, FN1, FOXJ3,
FOXO3, FTH1, GALNT5, GAPDH, GART, GATAD2B, GATD1, GBE1, GCLM, GCN1, GEMIN5, GFM1, GGNBP2, GGPS1, GIT2, GLMN, GLUL, GMDS, GMPR, GNAQ, GNPDA1, GOLGA4, GPATCH4, GPBP1, GSE1,
GSK3B, GTF2F2, GTF2I, GTPBP10, H2AZ2, H3C4, H4C8, HBG1, HBG2, HDAC2, HDAC7, HDLBP, HELZ, HIPK2, HMGA1, HNRNPF, HNRNPH1, HNRNPM, HNRNPR, HNRNPU, HOMER1, HSP90AA1, HSP90B1, HSPA5, HSPA8,
HSPA9, HYCC1, IBTK, IKBKB, IL13RA1, INVS, IPO7, JAK1, JARID2, JMJD1C, KANK2, KAT6A, KATNBL1, KCTD3, KDM6A, KIAA0319L, KIDINS220, KIF20B, KIF2A, KLHL23, KNL1, KNOP1, KPNB1, KRT8, KSR1,
KYAT3, LBR, LDHA, LIMK1, LIN28B, LIN9, LMO2, LMTK2, LRRC41, LRRC69, LTBP4, MACC1, MACF1, MAP1B, MAP4, MAP4K4, MAPK14, MAPK8IP3, MAPKAP1, MAPRE2, MBNL2, MCM7, MDM2, MDM4, MEF2C,
MEIS2, METTL8, MGAT5, MIB1, MICU2, MIMS2, MON2, MPZL1, MRPL37, MRPS25, MRTO4, MSH6, MSN, MTFR1, MTIF2, MTMR12, MYB, MYCBP2, MYDGF, MYO19, MYO3B, NAA25, NAA40, NAP1L1, NCKAP1,
NDUFAF2, NDUFS4, NEB, NEK1, NEMF, NFAT5, NFATC2, NFATC3, NFYC, NGLY1, NPEPPS, NPLOC4, NR2F2, NSD1, NUDCD3, NUMB, NUP214, NUP54, P4HB, PABPC1, PANK3, PARD3B, PARK7, PARP1, PARVB,
PBRM1, PCM1, PCSK7, PDCD11, PDCD6IP, PDE4D, PDS5A, PDZD8, PELI1, PFN1, PHB1, PHC3, PHF19, PHTF1, PICALM, PITRM1, PKD1, PNPT1, POM121, POM121C, POT1, POTEF, PPIG, PPIL2, PPIP5K2,
PPP1CA, PPP1R9B, PPP2CB, PPP2R5C, PPP6R3, PRDX1, PRDX4, PRELID2, PRKAR2A, PRKAR2B, PRKCA, PRKCB, PRKDC, PROC, PROS1, PRPF40A, PSMA1, PSMB3, PSMB7, PSMD5, PTBP3, PTH2R, PTK2, PTP4A3, PTPRB,
PTPRC, PUM3, PUS7, RAB6A, RANBP9, RB1CC1, RBL2, RBMX, RELN, RERE, REV3L, RFC2, RHAG, RHOT1, RIPOR3, RNF144A, RNF149, RNF215, RPL12, RPL18, RPL22, RPL28, RPL30, RPL31, RPL4,
RPL8, RPS24, RPS29, RSRC1, RTF2, SAMD4B, SCAI, SCAND3, SCARB1, SCFD1, SCG3, SEMA4B, SEPTIN11, SERBP1, SFXN5, SGMS1, SH3BGRL3, SH3D19, SHPRH, SIK3, SIPA1L1, SLC25A42, SLC30A5, SLC35E2B, SLC39A11,
SLC44A5, SLCO2B1, SMARCA4, SMARCAD1, SMC4, SMYD3, SNX24, SOX6, SPTLC2, SRFBP1, SRMS, SRRM2, SRSF10, SRSF3, ST6GAL1, STAG2, STAT3, STAU1, STON2, STT3A, STXBP4, SUGP2, TACC3, TAF12, TAF1D,
TASOR2, TBL1XR1, TEC, THRB, TIAM2, TIMELESS, TLE3, TMEM117, TMEM209, TMEM245, TMEM248, TMEM87A, TMOD3, TNFRSF10A, TNIK, TNKS, TNKS2, TNPO2, TNRC18, TPGS2, TPR, TPST2, TRAP1, TRAPPC8, TRIM27,
TRIM28, TRIM33, TSC22D2, TTC33, TTC7B, TTF2, TUSC3, TVP23B, TXNDC12, UBA2, UBA52, UBE2H, UBE2L3, UBE2R2, UBN1, UBR4, UPF2, UQCRH, URB1, USP15, USP37, USP45, UTP20, VAC14, VCL,
VDAC2, VHL, VPS13B, VPS35, VPS8, VRK1, VTI1A, WAPL, WARS1, WDR27, WDR4, WDR59, WWC2, XPO4, XRCC5, YJU2B, YTHDF3, YY1AP1, ZFAND3, ZFPM1, ZFPM2, ZNF385A, ZNF804A, ZZEF1
